Set: diclofenac-445
Species: Homo sapiens
Database: Harmonizome dataset CMAP Signatures of Differentially Expressed Genes for Small Molecules
Set type: small molecule perturbation
Association: gene-small molecule associations by differential expression of gene following small molecule perturbation
Measurement: gene expression by microarray

Increased expression (99):
ADAM22, ALDH3B1, ANGPTL2, ANK1, AQP6, ARVCF, ASAP3, BDH1, BTN2A1, CASP10, CAV3, CAVIN2, CEP162, CTSE, DLK2, DNAJC16, DRG2, DXO, DYRK2, E2F6, EGLN3, EIF2AK1, ELMO2, ESR2, EVPL,
EYA1, FARP1, FGR, FOSL2, GAD2, GALR3, GSK3A, HABP2, HTR2A, HTR4, IFIT1, INO80B, ITPR2, KAZALD1, KCNJ8, KIR2DS1, KLHL25, KLRB1, LINC01558, LOC100286895, LRP3, LY6G6E, MACROH2A2, MIP, MOGAT2,
MRPS12, MST1, MX1, MYOC, NCS1, NFKBIL1, NIPAL2, NIPAL3, NOTCH2, NRXN1, NXPH4, OR7A17, PCDH11Y, PIK3IP1, PLA2G5, PLCB1, PODNL1, PRB1, PRSS8, PTGDS, RAB40AL, RAB5C, RARG, RC3H2, RIMS2,
RRH, SH2D3A, SLA, SLC19A1, SNPH, SP1, SPN, TGM3, THBS3, TLN2, TMEM53, TRAPPC14, TRIO, UBE3A, UTRN, VWA5A, WDR1, WDR48, WNT10B, ZC3H13, ZNF460, ZNF507, ZNF771, ZNF783

Decreased expression (100):
- ABI3BP (ABI family member 3 binding protein)
- ACADM (acyl-CoA dehydrogenase medium chain)
- ACBD4 (acyl-CoA binding domain containing 4)
- ATAD2B (ATPase family AAA domain containing 2B)
- ATF7 (activating transcription factor 7)
- ATF7IP2 (activating transcription factor 7 interacting protein 2)
- B3GNT3 (UDP-GlcNAc:betaGal beta-1,3-N-acetylglucosaminyltransferase 3)
- BATF3 (basic leucine zipper ATF-like transcription factor 3)
- BCL9 (BCL9 transcription coactivator)
- BEST2 (bestrophin 2)
- BRME1 (break repair meiotic recombinase recruitment factor 1)
- BTBD2 (BTB domain containing 2)
- CA5BP1 (carbonic anhydrase 5B pseudogene 1)
- CCDC91 (coiled-coil domain containing 91)
- CCP110 (centriolar coiled-coil protein 110)
- CD70 (CD70 molecule)
- CDIPT (CDP-diacylglycerol--inositol 3-phosphatidyltransferase)
- CDT1 (chromatin licensing and DNA replication factor 1)
- CEP170B (centrosomal protein 170B)
- CEPT1 (choline/ethanolamine phosphotransferase 1)
- CETN1 (centrin 1)
- CHAC1 (ChaC glutathione specific gamma-glutamylcyclotransferase 1)
- CHAF1B (chromatin assembly factor 1 subunit B)
- CLTCL1 (clathrin heavy chain like 1)
- CRYAB (crystallin alpha B)
- CWF19L1 (CWF19 like cell cycle control factor 1)
- CYB5R3 (cytochrome b5 reductase 3)
- CYP19A1 (cytochrome P450 family 19 subfamily A member 1)
- DCAF16 (DDB1 and CUL4 associated factor 16)
- DENND4C (DENN domain containing 4C)
- DYRK4 (dual specificity tyrosine phosphorylation regulated kinase 4)
- ELAVL2 (ELAV like RNA binding protein 2)
- ERN2 (endoplasmic reticulum to nucleus signaling 2)
- FAM222B (family with sequence similarity 222 member B)
- FOXC1 (forkhead box C1)
- GBA1LP (glucosylceramidase beta 1 like, pseudogene)
- GIT1 (GIT ArfGAP 1)
- GLMN (glomulin)
- GPR3 (G protein-coupled receptor 3)
- GPRIN2 (G protein regulated inducer of neurite outgrowth 2)
- GUCY1A1 (guanylate cyclase 1 soluble subunit alpha 1)
- HDAC5 (histone deacetylase 5)
- HEMK2 (HemK methyltransferase 2, ETF1 glutamine and histone H4 lysine)
- HP1BP3 (heterochromatin protein 1 binding protein 3)
- KCNJ10 (potassium inwardly rectifying channel subfamily J member 10)
- KCNMB3 (potassium calcium-activated channel subfamily M regulatory beta subunit 3)
- KIR2DL5A (killer cell immunoglobulin like receptor, two Ig domains and long cytoplasmic tail 5A)
- KLHL28 (kelch like family member 28)
- KRI1 (KRI1 homolog)
- LDHC (lactate dehydrogenase C)
- LGALS13 (galectin 13)
- LSR (lipolysis stimulated lipoprotein receptor)
- MELK (maternal embryonic leucine zipper kinase)
- MFHAS1 (multifunctional ROCO family signaling regulator 1)
- MMP8 (matrix metallopeptidase 8)
- MRPL35 (mitochondrial ribosomal protein L35)
- MT1M (metallothionein 1M)
- MYL1 (myosin light chain 1)
- NAGPA (N-acetylglucosamine-1-phosphodiester alpha-N-acetylglucosaminidase)
- NIPA2 (NIPA magnesium transporter 2)
- P2RY6 (pyrimidinergic receptor P2Y6)
- PADI1 (peptidyl arginine deiminase 1)
- PDHA2 (pyruvate dehydrogenase E1 subunit alpha 2)
- PFAS (phosphoribosylformylglycinamidine synthase)
- PLEKHA1 (pleckstrin homology domain containing A1)
- PLEKHO2 (pleckstrin homology domain containing O2)
- POLM (DNA polymerase mu)
- POU5F1B (POU class 5 homeobox 1B)
- PRICKLE3 (prickle planar cell polarity protein 3)
- PTX3 (pentraxin 3)
- RAP1GAP2 (RAP1 GTPase activating protein 2)
- RASL10A (RAS like family 10 member A)
- RNF208 (ring finger protein 208)
- RPS6KA4 (ribosomal protein S6 kinase A4)
- RSF1 (remodeling and spacing factor 1)
- SH2D4A (SH2 domain containing 4A)
- SLC17A4 (solute carrier family 17 member 4)
- SLC17A9 (solute carrier family 17 member 9)
- SLC25A13 (solute carrier family 25 member 13)
- SLC4A2 (solute carrier family 4 member 2)
- SPAG16 (sperm associated antigen 16)
- SSR3 (signal sequence receptor subunit 3)
- SYT17 (synaptotagmin 17)
- SYT2 (synaptotagmin 2)
- TAF12 (TATA-box binding protein associated factor 12)
- TOE1 (target of EGR1, exonuclease)
- TRIM5 (tripartite motif containing 5)
- TRNAU1AP (tRNA selenocysteine 1 associated protein 1)
- TYR (tyrosinase)
- UBIAD1 (UbiA prenyltransferase domain containing 1)
- UCP1 (uncoupling protein 1)
- UGGT2 (UDP-glucose glycoprotein glucosyltransferase 2)
- USB1 (U6 snRNA biogenesis phosphodiesterase 1)
- VIPR1 (vasoactive intestinal peptide receptor 1)
- WDCP (WD repeat and coiled coil containing)
- ZMAT5 (zinc finger matrin-type 5)
- ZNF322P1 (zinc finger protein 322 pseudogene 1)
- ZNF408 (zinc finger protein 408)
- ZNF432 (zinc finger protein 432)
- ZNF696 (zinc finger protein 696)
